Gene set: Cyclosporin A-350 mg/kg in Corn Oil-Rat-Kidney-1d
Species: Rattus norvegicus
Database: Enrichr library DrugMatrix
Set type: genes differentially expressed in rat or human cells and tissues after a compound
Resource: https://ntp.niehs.nih.gov/drugmatrix/

Up-regulated or higher (388):
Acaa2, Acadl, Acsl4, Acsm2, Acta2, Actl6a, Acyp1, Aif1, Alas2, Ankrd13c, Anxa1, Araf, Arf4, As3mt, Atp1b1, Atp5f1a, Atp5f1c, Atp5mc1, Atp5pb, Atp5po, Atp6v0b, Atp6v1f, Atp6v1h, Atraid, B3galnt1,
Babam2, Baz1b, Bckdhb, Bdh2, Bmi1, Bola1, Bri3, Brk1, Btf3, C18h18orf32, C1h11orf58, C1qa, C1qb, C1qc, C5h1orf210, Calm2, Calm3, Casp4, Ccdc12, Ccl2, Cdc42, Cdh1, Cdk1, Cdv3l1, Chchd3,
Chmp5, Churc1, Ciao2b, Cib1, Cisd1, Clec4a3, Clns1a, Clta, Cltrn, Cmbl, Cmtr1, Cnn3, Commd6, Cope, Cops9, Cox14, Cox7a2l, Cox7b, Cp, Creld2, Cryzl1, Cstb, Ctsh, Ctsl, Cxcl10,
Cxcl11, Cxcl16, Cxcl9, Cyb5a, Cyp2e1, Dcxr, Decr1, Dnaja2, Dnajb9, Dnajc15, Dnajc9, Dpp7, Dus1l, Dusp11, Eef1b2, Eif2s1, Eif2s2, Eif3h, Eif4a1, Erlin1, Fam120a, Farsb, Fcgr3a, Fibp, Fkbp11,
Fmc1, Fth1, Fxyd2, G0s2, Gadd45gip1, Gars1, Gchfr, Gclm, Ggh, Gnpnat1, Gpx3, Gpx8, Grpel1, Gsta2, Gstp1, Gtf2h5, Guk1, Hadh, Hexa, Hmgb1, Hmgb2, Hnrnpk, Hprt1, Hspa5, Hspe1,
Ifit2, Ifit3, Ifrd1, Igfbp2, Immt, Inmt, Irf1, Irf7, Irf9, Itm2c, Itpa, Ivns1abp, Jagn1, Kcna2, Kdelr2, Pnp, Krcc1, Krt7, Kti12, Lage3, Lamb1, Ldha, Ldhb, Lgals3bp, LOC100910973,
LOC120101643, LOC302085, LOC494529, Lsm3, Lsm5, Lsp1, Ltap1, Lypla2, Lyplal1, Lyz2, Manf, Mat2b, Mcrip2, Mgmt, Mgp, Mgst1, Mmp14, Mrfap1, Mrpl11, Mrpl15, Mrpl17, Mrpl18, Mrpl21, Mrpl28, Mrpl32,
Mrpl41, Mrpl43, Mrps14, Mrps23, Mrps30, Mrps33, Mrps35, Mrps7, Ms4a7, Mtarc2, Mtch2, Mterf4, Nat8f3, Naxd, Naxe, Ndufa10l1, Ndufa3, Ndufa5, Ndufb11, Ndufb5, Ndufb7, Ndufb8, Nedd8, Nme2, Nme3,
Npc2, Nsmce1, Nudt7, Nupr1, Nxt1, Oas1k, Oasl, Odc1, Park7, Paxx, Pbld1, Pck2, Pdcd2, Pdcd6, Pdcd6ip, Pebp1, Pfdn1, Pfdn5, Pgcka1, Phpt1, Pkib, Plaat3, Plac8, Plpp6, Pnpt1,
Pole4, Polr2g, Pon2, Ppa1, Ppie, Ppp1ca, Prdx1, Prodh2, Prph, Psat1, Psma2, Psma4, Psma5, Psma6, Psmb10, Psmb3, Psmb4, Psmb7, Psmb9, Psmc1, Psmd13, Psme1, Psme2, Psph, Purb,
Pxmp2, Pxmp4, Rab11a, Rab5if, Ran, Rarres2, Rbbp7, Rbis, Rbm3, Rbp1, Ren, Rexo2, RGD1309362, RGD1561181, RGD1565157, RGD1565889, Rheb, Rhoc, Rnase4, Rnaset2, Rnf114, Rnf7, Rpl10, Rpl10a, Rpl21,
Rpl23, Rpl32, Rpl35a, Rpl39, Rpl6, Rps10, Rps11, Rps15, Rps17, Rps19, Rps20, Rps3a, Rps5, Rps6, Rps8, Rpsa, Rsad2, Rtl8a, S100a4, Samd9, Sap18, Sar1b, Sdf2l1, Sec11a, Sec11c,
Sec23b, Selenof, Selenoh, Selenow, Serp1, Sertad1, Sesn1, Shisa5, Shmt2, Slc25a45, Slc29a3, Slc31a2, Smim14, Smim7, Smim8, Snapin, Snrnp27, Snrpel1, Snw1, Sod1, Sod2, Sox18, Sp110, Spats2l, Spcs3,
Spp1, Ssna1, Ssr2, St3gal6, Stat2, Stmn1, Sub1, Tagln2, Tarbp2, Tbca, Tceal8, Tceal9, Tent4b, Tgm2, Tgoln2, Timm10, Timm8a1, Tmed10, Tmed2, Tmed7, Tmed9, Tmem11, Tmem147, Tmem14c, Tmem208,
Tmem223, Tmem256, Tmem50a, Tnc, Tnfrsf9, Tpd52l2, Tpt1, Tram1, Trex1, Trir, Ttc1, Tubb4b, Txn1, Txndc12, Tyrobp, Ube2l6, Ube2r2, Umod, Uqcc2, Uqcrh, Use1, Uso1, Usp18, Usp5, Uxt,
Vcam1, Vdac3, Vmp1, Vps29, Washc3, Wfdc2, Wtap, Xylb, Yipf1, Yrdc, Zc3h15-ps3, Zfand6, Zfp746

Down-regulated or lower (212):
Oplah, Dusp3, Sert1, Dio1, Slc25a3, Uap1l1, Fbp1, Cndp1, Ndrg1, Adss2, Ctdsp1, Atrnl1, Agxt2, Hbs1l, Cd74, Aadat, Fads1, LOC685548, Akr1a1, Micos10, Tns1, Mpp1, Dhtkd1, Ppp1cc, Igsf11,
Mpnd, Nnt, Mrps5, Btbd2, Bkgd, Mbd3, Mif, Gucy1b2, Ccni, Cyp4a8, Ndufb10, Rad23b, Thada, G6pc1, Fmo1, Retsat, Slc7a12, Selenop, Slc6a8, Coa5, Plekhb2, Arl2bp, Slc4a4, Aldh6a1, Pgrmc1,
Slc19a1, Ahcy, Cox5a, Grhpr, Acy1, Sgta, Prkar2a, Glul, Pnpla2, Cth, Osgin1, Snx5, Dmgdh, RT1-Da, Acss2, Nit1, Pabir1, Ltbp4, Igfbp5, Ranbp1, Sdhb, Slc38a2, Gdi2, Tff3, Cd63,
Dstn, Ccdc47, Dusp7, Sult1c2a, Defb1, Jkamp, Kiaa1191, Cotl1, Tmbim6, Cxxc5, Bckdk, Cryab, Dpp4, Myh9, Nedd4, Slc3a2, Slc48a1, Anpep, Dao, Banf1, Nisch, Zeb1, Clp1, Adora3, Acadm,
Hao2, Gstt3, Rnps1, Abca2, Atp5mc3, Fbln5, Cryz, Slc25a36, Smpd1, Gclc, Ak3, PTHR1, Slc6a18, Nherf1, Cmpk1, Pccb, Pah, Slco1a8, Atp5mc2, Pkig, Wbp2, Rnf10, Cfl1, Popdc2, Atp6v1a,
Sypl1, Calb1, Anapc5, Pdk2, St6galnac3, Galnt11, Bnip3l, Pecr, Slc27a2, Nptxr, Trim28, Abhd17c, Eif4g2, Ptcd3, Fbxw11, Snx3, Gatm, Srsf5, Sptbn1, Tsc22d1, Hmga2, Igfbp3, Fam20c, Comt, Rmnd5a,
Slc3a1, Kank1, Acox1, Sparc, Ppp2cb, Slc22a18, Abhd14b, Hsd11b2, Pck1, LOC103690178, Eps8l2, Epcam, Cpq, Cxcl12, Marchf6, Hnmt, Atp2b1, Lamp1, Rbpms, Emc10, Ppm1b, Ces1c, Crym, Cisd3, Slc22a2,
Etnk1, Echs1, Plbd2, Slco1a1, Aifm1, Uqcrc2, Crtap, Pitpnb, Prpf6, Slc22a5, Rfk, Lrp2, Ppp2r1b, Slc25a10, Atp5f1d, Apoe, Glmp, Atp6ap2, Fmo3, Pyroxd2, Sostdc1, Nudt4, Slc22a12, Ctbp1, C13h1orf115,
Cul3, Degs1, Stmp1, Sdcbp, Ap2m1, Cpeb4, Hipk1, Cycs, Canx, Rbpms2, Ctsc, Ezr
